Organism: Homo sapiens
Source: Harmonizome dataset CM4AI KOLF21J CRISPRi Gene Perturbation Atlas
Set type: gene perturbation
Association: gene-gene perturbation associations by differential expression of gene A following perturbation of gene B
Measurement: gene expression by RNA-seq

Increased expression (204):
KRT222, CD28, EEF1D, SLC46A3, PAGE4, FRMPD1, SULT1A3, RGS7BP, ZC3H11D, PDIA2, ZAR1L, TMEM132D, GUCY1A1, LDHC, PROC, CASQ1, LRRC72, RAD21L1, SOX1, SPDYE4, TMEM151A, PDE6A, PGAM4, PLIN1, NAPSA,
CD1C, PI16, GNLY, CDH5, TNFRSF13B, DNAJC5B, SLC25A47, MTTP, CRYGN, ATOH8, CORO6, TRPC5OS, TMC2, HMX1, GSTT2, ABCA4, TTLL2, PSCA, PAX6, FABP2, SIGLEC7, SCNN1G, SLC30A2, GUCY2D, ZNF556,
KHDC3L, SLC22A9, PLVAP, OR56B2, ST6GALNAC1, VN1R2, TRPC7, SRGN, TAF9B, ADRB1, PAPOLB, ACKR5, AVPR1B, PTH1R, SPATS1, EPCIP, CPNE8-AS1, LOC124906010, CFAP97D2, RHEX, MPIG6B, RTL5, CLXN, SAG, MYL10,
SEMA3G, SCN7A, BARHL1, BHLHA9, ANXA13, GOLGA6L4, MTNR1B, SLC22A11, PIWIL3, S100P, SBSN, ARMCX5-GPRASP2, LAMA4, PABPC1L2A, DDTL, ARHGAP15, SAMD11, BLNK, C7orf57, NTRK2, PNLDC1, KCNN4, CSTA, CEBPE, GP2,
ASTL, CFAP47, NOG, CHRNA1, LRRC45, CTXN3, FGR, OR9Q1, TPPP2, CMTM5, GPR50, KLK6, IGF2, TBC1D10C, KAZALD1, KLF2, TAS2R50, COMP, LCN1, CYP1A2, PPP1R14C, KLK15, FBXO40, TEX12, C11orf91,
KCNS1, LMOD3, TSPAN32, OR14J1, TSPAN16, NPC1L1, ERVV-2, STH, KCNA1, IL33, KCNA2, FOXG1, LKAAEAR1, C22orf31, DCST1, SLC34A1, ITPKA, GCM1, SOST, KIF4B, DMTN, GPT, PENK, OR52N4, POTEF,
PSD2, RGS8, ISLR2, CYP2C19, ICAM4, ANXA6, OTOGL, ZNF212, SH2D3A, GTF2H2, POLI, SRR, ZNF784, TMEM186, PUSL1, RCL1, CDCA7, KRT18, TNFRSF8, SAPCD1, DKC1, SS18, LRRN2, ALG6, DHRS4L2,
TCL1A, TF, PSMA8, ADAMTS5, COX6A1, UBE2L6, SERTAD3, SS18L1, ZFYVE1, TRPV4, TAGLN, TTC22, PARP16, PRR5, SERPINA10, GADD45G, SPR, KLC4, OR2A14, SFN, ZDHHC18, DDAH1, ZNF502, HIBCH, BTBD2,
DNAAF9, SERINC3, RPS4X, NDEL1

Decreased expression (80):
MMP21, LHX1, INCA1, MFNG, STOML1, CSPG4, ZNF524, PTGDS, MARCHF10, C1orf202, NTSR1, RINL, ETV6, GABRQ, PILRB, ZNF236, MYO1B, GPR176, SDHD, ICAM5, SQOR, LMNTD1, YTHDF3, TMEM86A, CD5,
CD68, DSG3, ETV2, IFITM10, TWIST1, KIF1C-AS1, CIMAP2, LYPD5, TMEM139, RIN1, NPFFR1, RTBDN, RASA4, SPATA16, NLRC4, GNG8, GFI1B, ZMAT5, TMEM178B, C2CD2L, FSTL3, AURKA, SOX7, COL12A1, RNMT,
SLC25A24, CYSTM1, BMERB1, MIEF2, DNAJC19, NGLY1, CSNK1A1, MYLK3, PFKFB3, GPR87, PCP4L1, TFF3, CDH15, SVEP1, ZDHHC11B, SDK1, NCEH1, OPA3, STPG2, HDAC2, PPP3R1, TRAFD1, VSTM4, IFIT5, RAPGEF5,
NMNAT3, SIRT7, MPHOSPH6, COX10, ATL2

Gene set: CLEC2D
C-type lectin domain family 2, member D. This gene encodes a member of the natural killer cell receptor C-type lectin family. The encoded protein inhibits osteoclast formation and contains a transmembrane domain near the N-terminus as well as the C-type lectin-like extracellular domain. Several alternatively spliced transcript variants have been identified for this gene. [provided by RefSeq, Oct 2010] (NCBI Entrez Gene Database, 29121)
